Organism: Homo sapiens
Source: Harmonizome dataset Tahoe Therapeutics Tahoe 100M Perturbation Atlas
Set type: drug perturbation
Association: gene-drug perturbation associations by differential expression of gene following drug perturbation
Measurement: gene expression by RNA-seq

Increased expression (100):
- SCD (stearoyl-CoA desaturase)
- AREG (amphiregulin)
- HSP90AB1 (heat shock protein 90 alpha family class B member 1)
- RPS12 (ribosomal protein S12)
- PDE4D (phosphodiesterase 4D)
- RRM2 (ribonucleotide reductase regulatory subunit M2)
- RPS8 (ribosomal protein S8)
- RPS3 (ribosomal protein S3)
- ANXA1 (annexin A1)
- HMGA2 (high mobility group AT-hook 2)
- ERRFI1 (ERBB receptor feedback inhibitor 1)
- TMSB10 (thymosin beta 10)
- ASPH (aspartate beta-hydroxylase)
- SMC4 (structural maintenance of chromosomes 4)
- ERC1 (ELKS/RAB6-interacting/CAST family member 1)
- JMJD1C (jumonji domain containing 1C)
- YAP1 (Yes1 associated transcriptional regulator)
- NAP1L1 (nucleosome assembly protein 1 like 1)
- TPT1 (tumor protein, translationally-controlled 1)
- RPL37A (ribosomal protein L37a)
- FTL (ferritin light chain)
- RPL23 (ribosomal protein L23)
- PCDH7 (protocadherin 7)
- ITGB1 (integrin subunit beta 1)
- MORF4L2 (mortality factor 4 like 2)
- MKI67 (marker of proliferation Ki-67)
- SEMA3A (semaphorin 3A)
- DCBLD2 (discoidin, CUB and LCCL domain containing 2)
- WWOX (WW domain containing oxidoreductase)
- CALR (calreticulin)
- PITPNC1 (phosphatidylinositol transfer protein cytoplasmic 1)
- HSPA8 (heat shock protein family A (Hsp70) member 8)
- TFPI (tissue factor pathway inhibitor)
- CNRIP1 (cannabinoid receptor interacting protein 1)
- RPS4X (ribosomal protein S4 X-linked)
- RACK1 (receptor for activated C kinase 1)
- FUS (FUS DNA/RNA binding protein)
- RPL36 (ribosomal protein L36)
- TPI1 (triosephosphate isomerase 1)
- SPTBN1 (spectrin beta, non-erythrocytic 1)
- NACA (nascent polypeptide associated complex subunit alpha)
- DST (dystonin)
- MBNL1 (muscleblind like splicing regulator 1)
- NLGN1 (neuroligin 1)
- TOP2A (DNA topoisomerase II alpha)
- RPS29 (ribosomal protein S29)
- RPS2 (ribosomal protein S2)
- RPS19 (ribosomal protein S19)
- AGAP1 (ArfGAP with GTPase domain, ankyrin repeat and PH domain 1)
- MTAP (methylthioadenosine phosphorylase)
- RPL31 (ribosomal protein L31)
- ANKRD12 (ankyrin repeat domain 12)
- TBC1D5 (TBC1 domain family member 5)
- HSP90AA1 (heat shock protein 90 alpha family class A member 1)
- RPS17 (ribosomal protein S17)
- PRRC2C (proline rich coiled-coil 2C)
- CCDC88A (coiled-coil and HOOK domain protein 88A)
- DYNC1H1 (dynein cytoplasmic 1 heavy chain 1)
- MACF1 (microtubule actin crosslinking factor 1)
- NFAT5 (nuclear factor of activated T cells 5)
- CCSER1 (coiled-coil serine rich protein 1)
- RPL26 (ribosomal protein L26)
- MYL12A (myosin light chain 12A)
- INTS6 (integrator complex subunit 6)
- EZR (ezrin)
- YBX3 (Y-box binding protein 3)
- LRMDA (leucine rich melanocyte differentiation associated)
- SYNE2 (spectrin repeat containing nuclear envelope protein 2)
- EDARADD (EDAR associated via death domain)
- PRDX1 (peroxiredoxin 1)
- VMP1 (vacuole membrane protein 1)
- HSPH1 (heat shock protein family H (Hsp110) member 1)
- ARID1B (AT-rich interaction domain 1B)
- PRELID2 (PRELI domain containing 2)
- ROBO2 (roundabout guidance receptor 2)
- ANKS1B (ankyrin repeat and sterile alpha motif domain containing 1B)
- ASXL1 (ASXL transcriptional regulator 1)
- ENO1 (enolase 1)
- RIMS2 (regulating synaptic membrane exocytosis 2)
- RPS27 (ribosomal protein S27)
- IGF2BP3 (insulin like growth factor 2 mRNA binding protein 3)
- CANX (calnexin)
- SET (SET nuclear proto-oncogene)
- NEBL (nebulette)
- HEXIM1 (HEXIM P-TEFb complex subunit 1)
- RPL12 (ribosomal protein L12)
- YWHAG (tyrosine 3-monooxygenase/tryptophan 5-monooxygenase activation protein gamma)
- RPL36A (ribosomal protein L36a)
- RPS23 (ribosomal protein S23)
- TRMT112 (tRNA methyltransferase activator subunit 11-2)
- ZSWIM6 (zinc finger SWIM-type containing 6)
- ARL15 (ARF like GTPase 15)
- EZH2 (enhancer of zeste 2 polycomb repressive complex 2 subunit)
- DNMT1 (DNA methyltransferase 1)
- EIF3A (eukaryotic translation initiation factor 3 subunit A)
- NIPBL (NIPBL cohesin loading factor)
- DOCK1 (dedicator of cytokinesis 1)
- HSP90B1 (heat shock protein 90 beta family member 1)
- CTNND1 (catenin delta 1)
- SIPA1L1 (signal induced proliferation associated 1 like 1)

Decreased expression (100):
- PHLDA1 (pleckstrin homology like domain family A member 1)
- SLC2A3 (solute carrier family 2 member 3)
- ATP5F1B (ATP synthase F1 subunit beta)
- GAPDH (glyceraldehyde-3-phosphate dehydrogenase)
- MDM2 (MDM2 proto-oncogene)
- MGAT4C (MGAT4 family member C)
- CCN2 (cellular communication network factor 2)
- PFN1 (profilin 1)
- LOC112694756 (uncharaterized LOC112694756)
- PTMS (parathymosin)
- CELF2 (CUGBP Elav-like family member 2)
- CLDN1 (claudin 1)
- POTEF (POTE ankyrin domain family member F)
- CCNL1 (cyclin L1)
- ZBTB20 (zinc finger and BTB domain containing 20)
- SLC38A2 (solute carrier family 38 member 2)
- HMGA1 (high mobility group AT-hook 1)
- NDUFV2 (NADH:ubiquinone oxidoreductase core subunit V2)
- MMP12 (matrix metallopeptidase 12)
- EGLN1 (egl-9 family hypoxia inducible factor 1)
- WDR43 (WD repeat domain 43)
- TEAD1 (TEA domain transcription factor 1)
- BAZ2A (bromodomain adjacent to zinc finger domain 2A)
- LRPPRC (leucine rich pentatricopeptide repeat containing)
- ZNF207 (zinc finger protein 207)
- DKK1 (dickkopf Wnt signaling pathway inhibitor 1)
- KLHL24 (kelch like family member 24)
- EEF2 (eukaryotic translation elongation factor 2)
- HLA-A (major histocompatibility complex, class I, A)
- SERPINB2 (serpin family B member 2)
- DLC1 (DLC1 Rho GTPase activating protein)
- TSC22D2 (TSC22 domain family member 2)
- CXADR (CXADR cell adhesion molecule)
- KPNB1 (karyopherin subunit beta 1)
- WASF2 (WASP family member 2)
- MEMO1 (mediator of cell motility 1)
- LDHB (lactate dehydrogenase B)
- ETNK1 (ethanolamine kinase 1)
- CNOT2 (CCR4-NOT transcription complex subunit 2)
- CCT4 (chaperonin containing TCP1 subunit 4)
- EEF1G (eukaryotic translation elongation factor 1 gamma)
- DDIT3 (DNA damage inducible transcript 3)
- RAB7A (RAB7A, member RAS oncogene family)
- MON2 (MON2 regulator of endosome-to-Golgi trafficking)
- ADAM17 (ADAM metallopeptidase domain 17)
- ECT2 (epithelial cell transforming 2)
- NR5A2 (nuclear receptor subfamily 5 group A member 2)
- ADAM9 (ADAM metallopeptidase domain 9)
- GARS1 (glycyl-tRNA synthetase 1)
- TMEM131 (transmembrane protein 131)
- PCNP (PEST proteolytic signal containing nuclear protein)
- CHD1 (chromodomain helicase DNA binding protein 1)
- MTHFD2 (methylenetetrahydrofolate dehydrogenase (NADP+ dependent) 2, methenyltetrahydrofolate cyclohydrolase)
- GSK3B (glycogen synthase kinase 3 beta)
- GART (phosphoribosylglycinamide formyltransferase, phosphoribosylglycinamide synthetase, phosphoribosylaminoimidazole synthetase)
- NEK7 (NIMA related kinase 7)
- TMEM123 (transmembrane protein 123)
- PABPC1 (poly(A) binding protein cytoplasmic 1)
- TUBA1B (tubulin alpha 1b)
- RPL35A (ribosomal protein L35a)
- EIF4G1 (eukaryotic translation initiation factor 4 gamma 1)
- PPP2R2A (protein phosphatase 2 regulatory subunit Balpha)
- MAP1B (microtubule associated protein 1B)
- BCHE (butyrylcholinesterase)
- DPYD (dihydropyrimidine dehydrogenase)
- ERBB4 (erb-b2 receptor tyrosine kinase 4)
- CCNG1 (cyclin G1)
- CITED2 (Cbp/p300 interacting transactivator with ED-rich tail 2)
- NKTR (natural killer cell triggering receptor)
- RICTOR (RPTOR independent companion of MTOR complex 2)
- TIGAR (TP53 induced glycolysis regulatory phosphatase)
- ARHGAP12 (Rho GTPase activating protein 12)
- GNAI1 (G protein subunit alpha i1)
- CPOX (coproporphyrinogen oxidase)
- SLC25A36 (solute carrier family 25 member 36)
- UAP1 (UDP-N-acetylglucosamine pyrophosphorylase 1)
- ARL5B (ARF like GTPase 5B)
- RPLP0 (ribosomal protein lateral stalk subunit P0)
- TGM2 (transglutaminase 2)
- RHOA (ras homolog family member A)
- TXNRD1 (thioredoxin reductase 1)
- SMURF2 (SMAD specific E3 ubiquitin protein ligase 2)
- ITGBL1 (integrin subunit beta like 1)
- SMG1 (SMG1 nonsense mediated mRNA decay associated PI3K related kinase)
- LMO7 (LIM domain 7)
- CDK17 (cyclin dependent kinase 17)
- POLR2A (RNA polymerase II subunit A)
- ATN1 (atrophin 1)
- SETD5 (SET domain containing 5)
- CCNI (cyclin I)
- RAB3GAP1 (RAB3 GTPase activating protein catalytic subunit 1)
- EIF3M (eukaryotic translation initiation factor 3 subunit M)
- SF3B2 (splicing factor 3b subunit 2)
- TCERG1 (transcription elongation regulator 1)
- ADGRG6 (adhesion G protein-coupled receptor G6)
- RPS20 (ribosomal protein S20)
- PCNX1 (pecanex 1)
- EPRS1 (glutamyl-prolyl-tRNA synthetase 1)
- PTBP3 (polypyrimidine tract binding protein 3)
- STARD4 (StAR related lipid transfer domain containing 4)

Set: (R)-Verapamil (hydrochloride)_A-427
(R)-Verapamil (hydrochloride) perturbation in A-427 cell line (Tahoe Therapeutics)
